# BB-69-WN73_1uM

Organism: Homo sapiens
Source: Harmonizome dataset NIBR DRUG-seq U2OS MoA Box Gene Expression Profiles
Set type: drug perturbation
Association: gene-drug perturbation associations by differential expression of gene following drug perturbation
Measurement: gene expression by RNA-seq

Dose=1uM, [(3R)-1-[2-(1,2-oxazol-3-ylamino)-2-oxoethyl]-1-azoniabicyclo[2.2.2]octan-3-yl] 2-hydroxy-2,2-diphenylacetate, Muscarinic M3 Antagonists;Muscarinic M1 Antagonists;Muscarinic M2 Antagonists targeting CHRM3 (Novartis, 24748257)

Increased expression (1):
- LSM7 (LSM7 homolog, U6 small nuclear RNA and mRNA degradation associated)

Link: https://pubchem.ncbi.nlm.nih.gov/compound/24748257
